Organism: Homo sapiens
Source: Enrichr library LINCS L1000 Chem Pert
Set type: genes differentially expressed after treatment with a drug or compound
Resource: https://clue.io/

Up-regulated or higher (60):
AGO2, RPS16, ADAM10, L1CAM, FUBP1, IL16, CCKBR, AOAH, LAMB4, ATP2B3, NR4A1, ICOS, PAGR1, RAB11FIP2, GGCX, DPY19L4, ZNF586, DBP, ATP6V0A1, AMPD2, DNPH1, HYOU1, TNFRSF11B, FOS, NOX4,
ATP2B2, LMO4, BLOC1S1, INTS9, POLR2I, SYT11, BTBD7, ACTL8, TMT1A, DHRS12, OGFRL1, GNS, HNF4A, ADCK2, KNOP1, IGFBP6, HESX1, OPRM1, MTERF4, SYTL2, CLPB, CYP2J2, NRG1, CD40, LEPR,
AKR1C1, TM9SF1, ENO1, SLC26A1, CORO1A, ICAM2, S100A13, SEPTIN6, ITGB4, CCDC92

Down-regulated or lower (70):
CIAO3 COPE TFDP1 TMCO1 LAGE3 PTPRC GJB5 CBLB TGFBR2 GNPDA1 CES3 BABAM2 ATF4 C11orf71 TMEM230 PRCP AMH HAMP CDKL5 COG7 MYL9 RREB1 DHX9 DAXX CCDC59
DUSP3 ENPP1 PSME2 STAT5B GABRG2 ACTB CLDN9 RPL18 DEGS1 PKLR ZC2HC1C RRP8 WNT7A ARMC8 RRS1 ASB1 BTD PIN1 SLC5A6 NENF ABCG1 GFI1B FUBP1 CD47 OXCT1
RPA1 CDC14B SNCA NPEPL1 ATP6V1D CASP2 HLA-DRA ARSB ANKRA2 ACTG1 GNAS REEP4 E2F2 CILP CAPN10 TMEM109 ANKHD1 ME2 DCAKD ATP5MJ

Gene set: CPC018 A549 24H-wortmannin-10.0
